Polycomb Group Architecture Oocytes GSE132156 1
Mus musculus, Enrichr library RNAseq Automatic GEO Signatures Mouse

Study: GSE132156
Set type: genes differentially expressed between conditions of a GEO RNA-seq study

Up-regulated or higher (250):
Kcnip2, Pacsin1, Timm17a, Grm2, Oosp1, Gm6578, Kbtbd7, Mybl2, Npc1, Patl1, Snrpa, Celf3, Carhsp1, Fam241a, Tmbim1, Atf4, Rps4l, Aass, Tor3a, Vps72, Nelfa, Smug1, AA415398, Jag1, Spam1,
Eps8l3, Lrrc36, Tmem116, Nr2e1, Med4, Ppt2, Capns1, Zfp997, Fbxw13, Cnga4, P4hb, Slc9b1, Ptpn21, Zfp69, Creb3l4, Taok2, Rab8a, Ralbp1, Nlrp4g, Farsb, Cpne9, Kifc5c-ps, Iglc2, Col6a5, Gm6176,
Igsf23, Oog2, Dnah5, Yju2b, Cyb5a, Gm12633, Prkab1, Scarb1, C87436, Ehf, Rnf5, Pcbd1, Szrd1, B4galt4, Cnpy1, Ptprf, Gm14434, Ppfibp2, Ak4, Cenatac, Tmem242, Tulp3, Cphx1, Hvcn1, Pfkm,
GM28046, Abhd2, Nfe2l1, Rpl15-ps6, Gm4567, Pecr, Nipsnap1, Ctbp2, Epn1, Gm29797, Rhpn2, Fgfbp1, Gm14094, Kntc1, BC004004, Otub2, Lmln, C87977, Polrmt, Rab3il1, Mknk1, Trcg1, Styk1, Lamp1, Klf17,
Gk, Polr3b, Rbpms2, Obox7, AA619741, Golm1, Ccp110, Bmp15, Myoc, Ptgis, Atxn1l, Spag1, Gm18757, Abcf3, Kansl1, Nsun4, Magea10, Ubb, Fbxw21, Trp53bp1, Zcchc7, Tgfb2, Cnn1, Vwa3a, Klhdc1,
Gm9791, Higd2a, Gm6123, Nlrp14, Kmt2e, Thy1, Mtor, Cyp2f2, Myocos, Pole, Nlrp4a, Kif9, Elf2, Ccdc62, Paip2b, Rdx, Odad1, Ifitm6, Rmp24, S1pr3, Mos, Carmil1, Eno1b, Pigo, Mxd1,
Kit, Pofut2, STRA13, Tubgcp2, Snrpn, Gm8486, Cd151, Wfdc3, Bud13, Prr5l, Spry1, Tnpo2, Nedd4l, Sptan1, Atg4b, Nlrp4e, Pxt1, Gm336, Fgf8, Fbxw19, Slc26a9, Rnf141, Cenpm, Tcf25, Pkm,
Ighg2b, Dclk2, Itgb4, Asgr2, Dnajc5g, Psen1, Tsc1, Pcnt, Ldhd, Trpv3, Tbx4, Tmem209, B4galt2, Usp29, Nrn1l, Cage1, Lhb, Pramel15, Reep2, Taok3, Slc7a9, Cpa1, Gm16443, Slc66a2, Gm21411,
Cd300lf, Pax2, Vmn1r139, Ncstn, Fanci, Hacd2, Rnf2, Rubcn, Kif24, Cdo1, Fbxw16, Gm8668, Pramel26, Zfp955a, Wasf2, Ampd3, Smox, Rfxank, Gm13414, AC124606.2, Fbxl2, Zcchc8, Nlrp9b, Smagp, Gtsf1,
1700030K09Rik, Ybx2, Wdr20, Elapor2, Copz1, Tmem255b, St3gal5, Arel1, Ceacam2, Patj, Gipc2, CAAA01202134.1, Cdpf1, Pdia4, Zfp998, Cldn15, Adm2, Lrig1, Rictor, Fdft1, Dcakd, Plxna4, Mcur1, Kif1b, Cct5

Down-regulated or lower (250):
Abca1, Adad1, Adam19, Adamtsl3, Adcy2, Adgrl3, Ago1, Ajap1, Alcam, Aloxe3, Ankmy2, Ano5, Apcdd1, App, Arhgef5, Arx, Ascl1, B3galt1, Bahcc1, Bbx, Bcl2l11, Bcor, Begain, Bend4, Bmp2,
Brinp2, Btn1a1, Cacna2d2, Camk1g, Camkv, Casd1, Cblb, Cd47, Cd81, Cdk5r2, Cdkn1c, Chrna7, Chrnb3, Chst15, Ckap4, Clic6, Clstn2, Cmip, Cnksr2, Crabp1, Cracdl, Creb5, Creg2, Cttnbp2, Cxxc5,
Cyp51, D430041D05Rik, Ddah1, Ddit4l, Decr1, Dgkk, Dkk3, Dlgap3, Dmrt2, Dpysl5, Duox2, Dusp4, Dusp9, Eci3, Elovl4, Enc1, Enpp1, Enpp2, Eomes, Epas1, Hlf, Epcam, Epha7, Ephb1, Ephb2, Etv5,
Etv6, Ezr, Fam110a, Fam13a, Far2, Fezf2, Fgf16, Flrt3, Flt1, Fn1, Frk, Fshr, Fxyd6, Gabarapl1, Gabbr2, Gabrq, Gadl1, Galnt7, Gca, Rgs16, Gdf11, Gjb2, Gjc1, Glrx2, Gm2a,
Gm45194, Gnao1, Gpd2, Gpr50, Gprin3, Greb1l, Gria1, Hbegf, Hmgn3, Hoxc13, Hoxd1, Hoxd13, Hoxd8, Hoxd9, Hs3st3b1, Igf2, Irs1, Irx1, Irx2, Jcad, Kbtbd11, Kcnd3, Kcng1, Kcnk5, Kif26b,
Kirrel1, Klf14, Klf3, Klf4, Kmt2a, Krt73, Krt79, Lats2, Lgi2, Lonrf2, Lrrc8c, Ltbp1, M1ap, Mael, Ebf3, Meioc, Mfap3l, Mical2, Mid1, Mideas, Mmp11, Morc4, Msi2, Ndrg1, Nefl,
Neurl1b, Nfatc1, Nhlrc3, Nkd2, Nptxr, Nr4a2, Nrep, Nrp2, Otx1, Pakap, Parvb, Pax6, Pax9, Pbx1, Pcdh19, Pcp4l1, Pdlim3, Phldb2, Plac1, Plekha7, Plod2, Ppp1r3b, Pramel1, Prkcg, Prps2,
Prrg3, Prrx1, Psat1, Ptgs2, Pthlh, Ptprz1, Pxylp1, Rab3c, Rab6b, Rap2c, Rbm46, Rbms1, Rcn1, Rhob, Ripor1, Rnf144a, Rnf157, Runx2, Sall1, Sall3, Sema3a, Setd7, Sez6, Sgk3, Sh3pxd2b,
Shox2, Six1, Slc16a6, Slc22a15, Slc29a3, Slc4a4, Slc6a5, Slit2, Snx24, Sohlh2, Sorcs1, Sox30, Sox6, Stc2, Syce1, Sycp3, Syn2, Synpo2, Tbl1x, Tcaf1, Tead1, Tenm3, Tfap2a, Timp2, Tlcd4,
Tle3, Tlnrd1, Tpbg, Tpbgl, Tpst1, Trim29, Trpc4, Ttc21b, Tunar, Unc79, Vangl2, Vldlr, Wnt7b, Xkr8, Xylt1, Zbtb38, Zc3hav1l, Zdbf2, Zfp185, Zfp362, Zfp462, Zfp711, Zic5, Zkscan2
